LJP008 A549 24H-entinostat-3.33
Homo sapiens, Enrichr library LINCS L1000 Chem Pert

Set type: genes differentially expressed after treatment with a drug or compound
Resource: https://clue.io/

Up-regulated or higher (51):
- ADAMTS5 (ADAM metallopeptidase with thrombospondin type 1 motif 5)
- ADGRE5 (adhesion G protein-coupled receptor E5)
- AKAP12 (A-kinase anchoring protein 12)
- ATF3 (activating transcription factor 3)
- CAV2 (caveolin 2)
- CDKN1C (cyclin dependent kinase inhibitor 1C)
- CEBPA (CCAAT enhancer binding protein alpha)
- CEMIP2 (cell migration inducing hyaluronidase 2)
- COL1A1 (collagen type I alpha 1 chain)
- COL1A2 (collagen type I alpha 2 chain)
- COL6A3 (collagen type VI alpha 3 chain)
- CRISPLD2 (cysteine rich secretory protein LCCL domain containing 2)
- CXCL8 (C-X-C motif chemokine ligand 8)
- CYP1A1 (cytochrome P450 family 1 subfamily A member 1)
- EDNRB (endothelin receptor type B)
- EIF5A (eukaryotic translation initiation factor 5A)
- FADS1 (fatty acid desaturase 1)
- FAM107A (family with sequence similarity 107 member A)
- FOSB (FosB proto-oncogene, AP-1 transcription factor subunit)
- FSD1 (fibronectin type III and SPRY domain containing 1)
- HK1 (hexokinase 1)
- ID3 (inhibitor of DNA binding 3)
- ID4 (inhibitor of DNA binding 4)
- IER3 (immediate early response 3)
- LGALS1 (galectin 1)
- LMCD1 (LIM and cysteine rich domains 1)
- NLGN4X (neuroligin 4 X-linked)
- NR4A1 (nuclear receptor subfamily 4 group A member 1)
- PDLIM1 (PDZ and LIM domain 1)
- PLIN2 (perilipin 2)
- PRKAR2B (protein kinase cAMP-dependent type II regulatory subunit beta)
- PTGS2 (prostaglandin-endoperoxide synthase 2)
- RAB11FIP1 (RAB11 family interacting protein 1)
- RBP4 (retinol binding protein 4)
- RCAN1 (regulator of calcineurin 1)
- RPL38 (ribosomal protein L38)
- RPS11 (ribosomal protein S11)
- SERPINE1 (serpin family E member 1)
- SERPINE2 (serpin family E member 2)
- SIDT2 (SID1 transmembrane family member 2)
- SLC1A1 (solute carrier family 1 member 1)
- SORD (sorbitol dehydrogenase)
- SOX4 (SRY-box transcription factor 4)
- SSBP2 (single stranded DNA binding protein 2)
- SYNGR3 (synaptogyrin 3)
- TM4SF1 (transmembrane 4 L six family member 1)
- TNC (tenascin C)
- TPST2 (tyrosylprotein sulfotransferase 2)
- TRIB2 (tribbles pseudokinase 2)
- TSC22D1 (TSC22 domain family member 1)
- TUBB2B (tubulin beta 2B class IIb)

Down-regulated or lower (11):
- CFLAR (CASP8 and FADD like apoptosis regulator)
- SERPINB2 (serpin family B member 2)
- ATF5 (activating transcription factor 5)
- NIBAN1 (niban apoptosis regulator 1)
- COL4A6 (collagen type IV alpha 6 chain)
- TP53 (tumor protein p53)
- RGS1 (regulator of G protein signaling 1)
- DKK1 (dickkopf Wnt signaling pathway inhibitor 1)
- NSMAF (neutral sphingomyelinase activation associated factor)
- STK39 (serine/threonine kinase 39)
- SPINK5 (serine peptidase inhibitor Kazal type 5)
